Organism: Homo sapiens
Source: Harmonizome dataset Carcinogenome Chemical Perturbation Carcinogenicity Signatures
Set type: small molecule perturbation
Association: gene-small molecule perturbation associations by differential expression of gene following small molecule perturbation
Measurement: gene expression by L1000 assay

Increased expression (190):
ARID5B, RAB21, COMP, DENND2D, DUSP11, COL11A1, CIAO3, SPRY1, MBNL3, CD38, NOL3, SNX7, HDAC9, AGR2, MMP2, PACSIN3, ACAA1, CADM1, PCK2, MXRA5, RAP2C, LECT2, BEND5, MBL2, GRK3,
P2RX5, STIMATE, DPP4, RGS16, TAF5, PEX26, XIAP, MSRA, TBC1D15, SLC6A16, TAF5L, KIT, RALA, CD200, EGF, GRB7, CNKSR1, C4BPA, SIDT1, CDKN1B, SUPT3H, SERPING1, FCF1, PCDH17, CRELD2,
LAP3, MORC3, PYHIN1, IL7, LATS1, PCDH7, WIF1, LILRB5, YEATS4, FCRLB, PTK7, DDAH1, BCAT1, ABCG5, TPO, WDR7, MMP13, MROH7, HPGDS, SLAMF8, TOPORS, CHAC1, TSSK2, PROX1, CRHBP,
THBS3, EMC10, CPB2, CRISP2, BMP4, RASL10A, KMT2D, FAM169A, PPEF1, PRSS16, HTR1B, PARM1, KCNMB4, TCTN1, SULT1E1, PAH, ENTPD5, CA5A, STEEP1, PTPRF, EPHA5, IDO1, WASHC5, DPYD, CAMK4,
CNKSR2, CHRM3, SOX13, CPNE2, ZFYVE26, NRXN3, GK2, TCP11, TRAM2, GSDMB, P2RY6, SMNDC1, ARSA, RAD51AP1, ROBO1, ANGPTL3, TRIB2, RBM8A, CACNA2D2, DGKI, NT5E, ACP5, SAXO6, JHY, CLIC2,
ITIH1, TTC17, LIPC, MTSS2, MATN3, DEPTOR, B4GALNT1, HSD17B6, LIFR, GCNT2, ZNF589, CYP2J2, PAGE4, LRRTM4, SLCO2A1, SLC2A2, ANXA4, EPB41, GABRA4, AMOT, PHKG2, SLC7A2, TGFB3, PRSS23, TULP2,
ARHGAP5, PIPOX, PRR14L, ACSL5, RASGRP1, PNOC, ANKRD34C, SLC10A2, ADH1A, BSN, NHERF2, G6PC1, THY1, CYP7B1, SYN1, CCL16, FAM90A1, LOC122526780, MSLN, SLC30A10, PLAAT1, ELAVL4, DROSHA, H2AP, TBC1D31,
SULF1, SPAM1, GUCY1B1, CCR9, SLC6A12, RMDN3, USP27X, H2BC21, KRABD4, VASH2, CYP2C8, SLC7A9, A1CF, REV1, HIRA

Decreased expression (171):
NFKBIA THAP11 KRT14 PCNA LDHD C1QBP PFN1 VAT1 DDIT4 BAD HMG20B PCCB POLR2I ADGRE5 BLCAP ENOPH1 MRPS16 MRPS2 HSD17B10 SDHB HAT1 ILK PAFAH1B3 RAB5IF ATP6V0B
COX8A ABCF3 HSPB1 ETFB PUF60 STUB1 AKT1 TUBA4A GNB2 TMEM168 ADIPOR2 CBR1 CD81 FABP5 USF2 CSK SLC25A11 PGAM4 ARF5 PPIC PSMG1 PCBD1 GFUS AKTIP CDCA4
TWF2 ATP5F1A PRCP POLD4 ANXA2 TKT ATP5MF INTS3 HACD3 RPL8 SDHAF1 LOC112694756 PSMD2 BUD31 HSPA1A STX10 MVP SPAG7 COG5 IDH3B SNRPB UQCR10 MSMO1 PLOD3 WASHC4
STAP2 ATP5MC3 ARFIP2 WDR83OS GIPC1 BCAP29 NDUFV2 COX5A TECR R3HCC1 DIABLO GNAI2 SIRT2 PNKP POLR2G MT2A GRWD1 PPP4C CDK4 ATP6V1F TNIP1 ECH1 MZT2B NDUFV1 SPRR2B
LRPAP1 ARL2 ECI2 DYNLL1 PSME1 MOGAT1 ARPC1B ST20-MTHFS PLK1 MRPL34 LDHA DTD1 CDC123 GATD3 MRPL12 CEBPA AMDHD2 B2M COPS6 RABAC1 ARL6IP4 UBE2S BORCS6 XPNPEP1 GNG5
TSEN34 PLCB3 CIAO2B RPL39L UBE2M UQCRFS1 NDUFB2 TMEM230 CDC25B MRPS33 LILRA3 RHOA TNFRSF1B OAZ1 CDS2 FOXC1 PLP2 PPP1R26 LTBR ZNHIT1 KLC1 LSM4 POLR2L TIMM8B SEC61A1
TBCB FURIN RPS29 HACL2 ARPC1A GCSH GPX4 TYR KDM3A RPL18 MRPL23 TRIP6 CLTB HSPD1 PRB2 AFG3L2 DYNC1H1 PRKCD COX6B1 ACTG1 TMEM147

Gene list: CRCGN016_MCF10A.TP53.M_24H:N09
nitrofural 10.87 um perturbation at 24 h in MCF10A.TP53.M (Carcinogenome)
